Organism: Homo sapiens
Source: Enrichr library L1000 Kinase and GPCR Perturbations
Set type: genes differentially expressed after knockdown, knockout, mutation or overexpression of the named gene
Resource: https://clue.io/

Up-regulated or higher (300):
ABCC9, ACTG1, ADRB3, AGRN, AIPL1, AKIRIN2-AS1, ALDOAP2, ALPI, AMACR, AMELY, APC2, APOC4, APPBP2, AQR, ARL4D, ATP6AP2, ATXN7L1, AURKC, AVP, BAGE, BCAN, BCAP31, BCL2L10, BNIP3, BPY2,
BRSK2, BSN, BTNL2, BUD31, C13ORF41, C14ORF56, CA5B, CACNA1G, CAPRIN2, CBLN1, CCDC177, CCDC30, CCDC87, CCR8, CCT8L2, CD5, CDH7, CDK5R1, CDKN1A, CDKN2A-AS1, CFAP410, CFAP70, CFAP74, CHMP1B, CLDN14,
CMKLR1, CNOT4, CNOT8, CORO1B, CPNE6, CRX, CSF2, CTF1, CXCL2, CYTH1, DAB1, DCHS2, DDIT4, DELE1, DGCR5, DHDDS, DLL3, DNAH17, DNAH2, DNAH3, DNAJC28, DOCK5, DOCK6, DPF3, DRICH1,
DUSP14, DYNC2I1, EMC7, ERC2, ETV1, F2RL3, FAM182A, FAM182B, FAM3A, FAM66D, FBXO24, FBXO40, FBXW10B, FEZ2, FLJ11292, FLJ11710, FMO6P, FOXE1, FOXL1, FOXO4, FRAT1, FSTL4, FYN, GAB1, GABARAPL3,
GABRG3, GALT, GDAP1L1, GDF5, GFRA2, GJC2, GLP1R, GML, GNB5, GNPDA1, GOLGB1, GPR45, GRIK1, GRIK4, GRIN2C, H2BC13, H3C6, HCG9, HDAC6, HDLBP, HECW1, HEXA, HHAT, HMGXB4, HOXA11,
HOXC13, IBA57, IFNA10, IFNA21, IFNA6, IGSF1, IGSF9B, IL21, IL22, IL3RA, JAK3, KCNC2, KCNJ14, KCNQ3, KCNQ4, KIR3DX1, KLF17P1, KLHL35, KLK14, KRT37, L3MBTL1, LAG3, LAGE3, LARP7, LEP,
LINC00328, LINC00474, LINC01565, LINC01711, LINC03124, LOC100130331, LOC100294145, LOC100507164, LOC157562, LOC646934, LOC647070, LOC730227, LRRC37BP1, LY9, MADD, MAGEL2, MAPK11, MAPK4, MAS1, MASP2, MATN1, MBL1P, MGAT3, MGAT5, MKRN3,
MMP16, MMP25, MPIG6B, MS4A5, MSH3, MTNR1B, MYL10, MYL7, MYLK, NBR2, NDUFA2, NEU2, NEURL1, NEUROD4, NFKB2, NOVA2, NPC1, NPPA, NRL, NRXN2, NUDT7, OPRL1, OR10H2, OR12D2, OR1D2,
OR1F2P, OR3A2, OR51E2, OR7C1, OSBPL7, P4HA2, PCDH1, PCDH11X, PCDHGA8, PCDHGB5, PCYT1B, PDCD6, PDE11A, PDE3A, PDIA2, PHAF1, PHF20L1, PHF3, PIK3C3, PKD1L1-AS1, PKDREJ, PKNOX2, PMS2P4, POLD4, POU6F1,
PPIEL, PRKAB2, PRKACG, PTPN6, PTPRCAP, PVT1, RAI1, RBFA, RELB, RGSL1, RNF185, RPRD1A, RPS2P45, RSU1, RTF1, S1PR2, SAA3P, SACK1E, SCAND2P, SDHB, SERGEF, SH3GL3, SIGLEC6, SIGLEC8, SLC12A4,
SLC19A4P, SLC24A1, SLC25A44, SLC28A1, SLC35A5, SLC49A3, SLC6A2, SLIT1, SND1, SNHG20, SOCS3, SOX15, SP3P, SPAM1, SPATA31C2, SPN, SPTLC2, SPTLC3, SQOR, SQSTM1, SSUH2, SYT12, TACR1, TBC1D22B, TEX13A,
TFE3, TIPARP, TK2, TM2D1, TMEM212, TMEM238L, TMEM59L, TNFRSF13B, TNFSF12, TNR, TRANK1, TRIM17, TRPC2, TRPV5, UBXN1, ULBP1, VSTM4, WSCD2, YIPF1, ZFP36, ZNF646, ZNF75D, ZNF79, ZSWIM8, ZZEF1

Down-regulated or lower (300):
ADD1, ADGRG1, ADRA1A, ADRB1, AGO4, AMOT, ANAPC10, ANP32A, ARK2N, ATP6V0A2, ATXN10, AUNIP, AURKA, AZGP1P1, BAG5, BCS1L, BIRC5, BNIP1, BTC, BTN3A1, BUB1, C1orf159, CACNB1, CACNG1, CACTIN,
CACYBP, CADPS, CAPN10, CCAR2, CCDC92, CCL23, CCNF, CCNT2, CD2AP, CD320, CD4, CDC20, CDC25A, CDC25B, CDC25C, CDC45, CDCA8, CDH20, CDKN2A, CENPA, CENPM, CEP97, CHAF1A, CRACDL, CRKL,
CRYBA1, CSNK1E, CSRP1, CTDSPL, DARS2, DBF4B, DCAF15, DDX21, DENND2D, DGCR2, DHX34, DNAJC11, DNMT1, DPEP2, DSCC1, EDEM3, EEF2KMT, EIF5, ELK4, EMC8, ERCC6L, ESPL1, EWSR1, EXOG, EZH2,
FAAP100, FABP5, FANCA, FBXO42, FLI1, GABRA4, GCFC2, GEMIN2, GHRHR, GLRA2, GNA11, GPR135, GPR32, GPR63, GTF2A1, GTSE1, GYPE, H2AZ1, HADH, HIC2, HLA-DRB4, HMGB1, HPS4, HTATSF1, IFNA8,
IKZF2, IL12B, IL4, ILF3, INPP1, INSL6, INTS15, INVS, IST1, ITGAE, JAG2, JPT2, KCNV2, KIAA0586, KIF24, KIF2A, KIF2C, KLHL22, KRT32, KRT35, LATS1, LBR, LGALS4, LMAN2, LOC100131825,
LOC100272228, LOC100507619, LOC257152, LPCAT3, LRRN2, MAML1, MBD3, MCAT, MCM3, MCM5, MCPH1, MEP1B, MIA2, MIEF1, MOB1A, MPHOSPH6, MRPL20, MTA1, MTNAP1, MTOR, MUSK, MXD3, MYCT1, MYO19, MYO1A,
N4BP2L1, NCAPH, NCAPH2, NCLN, NCS1, NLRP2, NOL12, NOP16, NPAS2, NR2F6, NRDE2, NSD2, NUBP2, NUP85, OGFOD2, OPRM1, PACS1, PACS2, PAK4, PAPOLA, PAPOLB, PATZ1, PAX9, PCDHB17P, PDE12,
PDE6A, PHF2, PI4K2A, PIAS2, PITX3, PKMYT1, PLEKHH3, POGLUT1, POLD1, POLE, POLR2I, POU1F1, PPARA, PPM1F, PPP2R5A, PPY2P, PRIM2, PRPF31, PRX, PTBP1, PTPN1, PTPRB, PTTG2, PUS1, PYGO1,
RAB9BP1, RAD51, RAD51B, RAD54L, RAD54L2, RANBP1, RASA3, RASSF9, RBM26, RBM34, RFC2, RGS12, RNF216, RORB, RPL19, RPL24, RPL30, RPL7A, RPL9, RPS10, RPS12, RPS15, RPS18, RPS19, RPS2,
RPS20, RPS3A, RPS6, RPS7, RPSA, RPUSD2, RRP1B, RRP8, S100A6, S1PR1, SBF1, SBSPON, SCAP, SCLY, SCN11A, SCN7A, SEC14L3, SEC61B, SETBP1, SHMT1, SIVA1, SLC10A1, SLC25A30, SLC25A42, SLC35F2,
SMYD5, SPECC1L, SPO11, SRRT, SRSF3, STAMBP, STK38, STK4, STRADA, SUV39H2, SYCP1, TAB1, TAF6L, TBL1Y, TEDC2, TFDP3, THAP7, THOC5, TLE1, TMC7, TMEM109, TNPO2, TOP2A, TOP3A, TOP3B,
TOPBP1, TRAIP, TROAP, TRPA1, UBE2K, UBE2L3, UCHL5, WBP11, WRNIP1, XRCC6, XYLB, YY1, YY1AP1, ZBED4, ZBTB33, ZCCHC10, ZCCHC4, ZNF205-AS1, ZNF253, ZNF384, ZNF41, ZNF480, ZNF484, ZNF668, ZNF749

Gene list: RORC knockdown 96h HT29
